Gene set: CASK knockdown 96h A375
Species: Homo sapiens
Database: Enrichr library L1000 Kinase and GPCR Perturbations
Set type: genes differentially expressed after knockdown, knockout, mutation or overexpression of the named gene
Resource: https://clue.io/

Up-regulated or higher (300):
IL9R B9D2 ANKRD34C ARIH2 AQR LRIG2 JPH2 NLRP3 ZNF550 IQSEC2 ZNF696 FGF3 ZMYND8 CFAP43 OPN1SW LOC100499177 UTF1 GOSR2 STRN INSR CHST3 CPT2 POFUT2 ATOSB CDK5R1
RPLP1 BTRC GUCA2B AZGP1P1 MYCT1 ZNF407 MLNR PPY2P FKRP CMA1 RNF208 GLS MC3R SHANK2 CCP110 KEAP1 RNF216 DAGLA CEP83 KCNC1 DOC2A TREH CFAP46 ACVR1B SEC14L3
MMP16 EIF4EBP1 SMAD6 WSCD2 RPA4 NPHS1 IL7 CDK17 MPP2 ZBTB40 GABPB1 TAF1B PFKFB2 ZNF208 CCDC92 RPL39 NUFIP1 DHX34 BNIP3 XYLB CDC14A CA7 RBM26 NCLN C5AR2
RAB35 GATA3 PRICKLE3 MAP1A TREX2 ZHX3 MBL1P C1QL1 RNMT ARL6IP4 TFDP1 FOXN1 KDM4A CNOT9 FAT1 WARS2 WWP2 EPO CAPN6 RPS15 DDX28 NCOR2 P4HTM HPS1 FGF22
CHM DNAJB12 VDR PTPN1 TMEM59L PHKG2 RS1 OR10H2 OGFOD2 HIF1AN PRELP FLJ22184 NUDC BMP2K BAIAP2 POU5F1P3 RYBP ATP5MC2 MROH9 OR2F2 B3GALT1 DENND6B SHANK1 KCNE1 INPP5B
FOXE3 PRELID3A NOVA2 CSNK2A2 EXTL1 GNB5 NF2 CHIA PPP4R2 PPIP5K1 CDKN2A ABCB11 KNL1 RPS18 SCN9A RECQL5 MRM2 RHOV GHR ADAM11 CLN8 HIC1 BOK ESRRB SIRPA
MIP ANKLE2 GOSR1 ATP2B4 R3HCC1L TAF6L GNG13 PLCH1 ADAMTS8 ZNF324B FGFR4 CFAP44 B3GALT5 RAPSN OR7C1 ABL2 LCOR OR7A17 LZTS1 APEX2 PFKFB4 HOXB8 ALPG CNNM2 LPIN2
RPL31 PRKG1 DHDDS EXOC6B FGD1 CXCR4 STX6 FAM110D SLC5A12 TBC1D2B MAGOH2P PTGS2 COL11A2 SNX13 CPEB3 LUC7L2 VAV2 MVB12B ART4 SLC22A13 BTC RNF6 CYP7B1 TRIM10 AFF3
NFKB2 IGSF9B KDM4C GPR63 TMEM151B INTS3 EDRF1 CBX2 BPNT1 MTNR1A VIP DMRT1 VENTX HIPK3 ALX3 TFPT FCGR1A IVD RPL7A TEX13A MFAP3L SFSWAP CACYBP THOC2 ZBTB7A
RPL37 TTLL4 SLC8A1 RPL7 CABP1 SOX14 TOP3B COQ7 H3C1 GUCA1A DRD3 RITA1 PRKCE DHODH ZFR2 RAP1GAP MTNAP1 MCM3AP GPR75 TBX1 CHRNB4 UBE2O AVPR1A UBE3A IER3
GAS8-AS1 ENTPD5 PCDHB8 MAGIX SKIL C19orf73 NHEJ1 H3-4 ZNF695 JAK3 PDHX CCDC82 RPS17 MRPL12 GMEB1 DSTYK ALPL MCF2 PRKX BRF2 HTR6 ARHGEF26 CHRNE TMC7 KMT5A
SP3P MINDY2 FAM86C1P WNT1 RPL6 GARNL3 NHERF4 TYRO3 PNPLA6 PTPRR STYK1 PPP1R37 TEX11 RNF17 TPT1P8 FOXD2 THPO MARK2 REXO4 PAK1 MKRN3 MIF FLJ13224 CSPP1 TFAP2A

Down-regulated or lower (300):
ABCD4, ACRV1, ACSBG2, ACTL7B, ADRA1D, ANKS1B, AOC4P, AP1B1, APC, ARHGEF38, ART1, ATG10, ATP2B3, ATP5F1C, AVIL, BAZ2A, BEAN1, BMP8A, BMP8B, BTN2A3P, CALCR, CAPZA1, CASC3, CASK, CASP9,
CCDC30, CCDC7, CCDC85B, CCNK, CCR3, CCT8L2, CD22, CDH22, CDKL3, CDX4, CELA2A, CFAP410, CFAP70, CGGBP1, CHRD, CNGB1, COPB2, COQ3, COX11, CR1, CRB1, CREG1, CRHR2, CROCCP3, CRYGC,
CSF2, CSRNP3, CST8, CT55, CT62, CUL2, CYLC1, CYLC2, CYP2B6, DCC, DCLK2, DCTN2, DENND1C, DEXI, DIAPH2-AS1, DIPK2B, DLD, DPF3, DRICH1, DSCAM, DUSP21, DUX1, EIF2B2, ELP6, EMC3,
EML3, EPB41L4A, EPCIP, ERP44, F2RL3, FABP2, FAM106A, FAM149B1, FAM182B, FBXW10B, FFAR3, FGF6, FMO6P, FUT3, GCK, GJA9, GLP1R, GPR12, GPR135, GPR45, GPR50, GPX5, GRM2, GSK3A, H2AP,
H6PD, HCG4B, HCRT, HEMK1, HFE, HNF4A, HOXA2, HOXA6, HPSE2, HSD17B10, HTR1A, HTR3B, IBA57, ICOSLG, IFNA10, IGHA1, IL17A, IL22, IL25, IL36A, IL5RA, IMPG2, INE1, INO80D, IRGC,
IRS4, ITGAE, KCNA2, KCNA4, KCNH1, KDM4D, KHDC4, KHNYN, KLHL29, KLK13, KMT2D, KRT19P2, KRT83, KRTAP2-4, LDHAL6B, LDHB, LINC00474, LINC01558, LMX1B, LOC100129648, LOC100131510, LOC100287483, LOC100288594, LOC284244, LOC440792,
LPO, LRRC37BP1, LUZP4, LY6G6E, MAGEA8, MAGEC3, MAPK4, MASP1, MBD2, MC5R, MLH3, MLLT10, MMP27, MOGAT2, MPL, MRPS22, MTNR1B, MUC8, MYCNOS, MYH15, MYO7B, NAA80, NENF, NEU2, NEUROD4,
NFKBIB, NFRKB, NGDN, NHLH1, NPRL3, NR6A1, NRL, NUDT7, OPRM1, OR12D3, OR2H1, OR52A1, PCBP3, PCDHA2, PCDHB1, PCDHB12, PCDHGA1, PCDHGA10, PCDHGA3, PCDHGA8, PDX1, PIK3C3, PLAAT2, PLXND1, PMS2P3,
PMS2P4, PNLIPRP1, POGZ, POM121L9P, POU6F1, PPIEL, PPP1R2, PPP2R5B, PRAMEF12, PRKACG, PRPH2, PRR14, PRR34, PRSS22, PSG11, PSMD4, PTCH2, QRICH1, RBBP9, RHO, RNF185, RORC, RPL18, RPL30, RPL32,
RPLP0, RPS12, RPS16, RPS24, RPS2P45, RPS4X, RPSA, RREB1, RRN3P1, RWDD1, S100A13, SCAND2P, SCMH1, SCN10A, SDK2, SEC61B, SERPINB13, SIPA1, SIRT4, SIT1, SLC13A4, SLC5A7, SLC66A1, SLC66A3, SLC6A7,
SNED1, SOX2, SPAG7, SPAM1, SPG21, SRY, ST8SIA3, TAAR3P, TACR3, TAS2R13, TAS2R14, TBC1D29P, TBX6, TCEA2, TDRKH, TECTA, TEX28, THTPA, TIMM9, TMLHE, TNR, TRD, TRPV5, TSBP1, TSC2,
TSPY1, TSSK1B, TSSK2, TTLL5, TUB, UBE2I, UBR4, USH2A, UTS2, VIPR2, WNT16, WNT8B, YIPF2, ZFR, ZNF154, ZNF280B, ZNF384, ZNF506, ZNF507, ZNF639, ZNF671, ZNF821, ZPBP, ZPR1, ZZEF1
